# Hsa-Mir-503 Hsa-Mir-103 Hsa-Mir-494 Rip-Seq GSE64615 2

Organism: Homo sapiens
Source: Enrichr library RNAseq Automatic GEO Signatures Human
Set type: genes differentially expressed between conditions of a GEO RNA-seq study

Up-regulated or higher (250):
AADAT, ABCF2, AC004076.7, AC006042.8, AC006538.4, AC009487.6, AC022182.2, AC027612.6, AC083899.1, AC159540.14, AC240274.1, ACVR2B, AGAP14P, AGPAT5, AKAP9, AOC2, AP000275.65, APAF1, API5, ARHGAP19, ARL13B, ASAP2, BLOC1S5-TXNDC5, BRWD3, BTRC,
BUD31, C12orf76, C1QL4, C6orf141, CALM2P2, CAMKMT, CASP3, CATSPERB, CCDC121, CCDC144BP, CCT5P1, CDC20, CDC23, CDC25A, CDC37L1, CDCA3, CEP164P1, CEP170P1, CEP89, CFAP206, CFAP44, CFAP45, CIPC, CLDN18, CLIP1,
CLP1, CROCCP2, CSF1, CTA-276O3.4, CTC-479C5.12, CTD-2206N4.4, CYB5D1, DCUN1D3, DDAH1, DDX10, DDX42, DICER1, DNAAF4, DNAJC2, DNAJC7, DNPEP, DUSP3, EFCAB14, EIF1AXP1, EMCN, EPB41, ETV6, FAM156B, FAM227A, FAM27B,
FDXACB1, FERP1, FTSJ1, FUBP1, GBP1, GFPT2, GJA3, GNL2, GNL3L, GNPDA1, GOLGA4, GOLGA6L5P, GOSR2, GP6, GPAT3, GPATCH4, GTF2H2B, GTF2IP4, GUSBP3, HK2, HNRNPCP1, HOXB3, HSPE1P3, IFT43, IFT57,
IGF2BP2, IGF2BP3, ISCA1P1, KIAA2012, KIF3B, KIF4A, KLB, KMT5A, KNOP1, KRT18P5, LSM12, MARS2, MAX, MED19, MED8, MOK, MPHOSPH10, MRPL1, NAA10, NAA30, NBPF10, NCBP2AS2, NOL8, NPIPA1, NPIPB9,
NRBF2, NRBP1, NSFP1, NUGGC, NUP210L, NVL, PCGF1, PCGF2, PDSS1, PFDN2, PIERCE1, PKD1P1, PKD1P6, PLEKHB2, PLEKHG6, PMM2, PMS2P10, PMS2P5, PNRC2, POLR1C, POLR3C, POLR3G, PPID, PPP1R15A, PRMT5,
PUM3, PUS3, PZP, QRSL1P3, RAB43P1, RABEPK, RACK1, RAD51AP1P1, RAMAC, RARS1, RBM14-RBM4, RGPD1, RHEBL1, RNASEK-C17orf49, RNF122, RP11-109N23.5, RP11-111F5.2, RP11-111H13.1, RP11-1280N14.3, RP11-229P13.2, RP11-235P11.1, RP11-255H23.2, RP11-29H23.7, RP11-2C24.9, RP11-30L15.4,
RP11-313J2.1, RP11-397P13.6, RP11-453N18.1, RP11-463D19.2, RP11-506H20.2, RP11-512M8.5, RP11-552F3.12, RP11-562I5.2, RP11-619A10.1, RP11-749H20.3, RP4-539M6.19, RP4-569D19.5, RPIA, RPL23P2, RPUSD4, RRN3, SACK1F, SAMD15, SAMD3, SAR1A, SBDSP1, SBNO1, SDHAF2, SEC14L6, SEPTIN11,
SH3GL1P1, SHISAL1, SHMT2, SLC25A13, SLC2A3, SLC35A2, SLC5A6, SLC6A8, SLFN13, SMG1P3, SNX12, SRP54-AS1, STAT3, STK40, STPG4, STX11, STX3, TDG, TGIF2-RAB5IF, TIMM44, TMED5, TMEM131L, TMEM231, TOMM34, TTC9C,
TUFT1, TWNK, U2AF1, UGGT1, ULK4P3, USP36, UTP14A, UTS2B, WEE1, YTHDF1, ZFAND2A, ZNF106, ZNF137P, ZNF16, ZNF20, ZNF473, ZNF558, ZNF587B, ZNF665, ZNF8-ERVK3-1, ZNF814, ZNG1C, ZSCAN21, ZSCAN25, ZSCAN29

Down-regulated or lower (250):
UBL3, LIMD1, RPN2, ZMIZ1, EPS15, PCDHB2, TTLL7, COL8A1, SLC36A4, GALC, UCHL1, KIF5C, FMN2, SALL1, SERINC1, RGR, GALNTL6, CDS1, TNFAIP8, SHROOM2, UNC13C, TMEM170B, PRKACB, PPM1A, COL1A1,
ANGPT1, ARFGEF3, RNF11, PEG10, PLCB1, ADCY2, SYT4, SH3GL2, MAP1B, SYNC, WDFY2, STEAP2, B3GALT2, KIT, NEO1, EIF4E3, ETNPPL, PTCHD1, PLSCR4, PAK1, PABIR2, ACOT7, ZNF25, B4GALT6, C1QL3,
MMGT1, DLG1, RAPGEF6, CCDC34, POP4, DMTN, SLC60A1, SLC16A14, UQCRHL, GOLIM4, DIXDC1, ARAP2, KCTD5, EIF4A2, PCDH17, SOX5, AFF4, FGFBP1, STXBP5L, KIF3A, RCAN1, BCL2L2, CACNA1D, CD53, IL33,
CAMK4, ATP8A1, ST8SIA3, MDM2, MYO1D, FMN1, HSPA2, PPP2R1B, SCG5, SATB2, FAM171B, RYR2, CERS6, RSBN1, TMOD2, ADGRG1, KBTBD11, FRMD4B, ZNF860, KRCC1, GABRG2, FAF2, TRAM1L1, SERPINI1, MTSS1,
CGNL1, EXD2, REEP1, TBC1D5, RAB11FIP2, MAGI2, SLC44A1, ABCA4, JOSD1, SLC22A15, NDST3, MED13L, VXN, PERP, PRKAR2A, IGIP, GDA, STXBP6, ABCD2, GUCY1A2, PSMC2, TMEM109, RAB8B, DCBLD2, SCG2,
ALDH3A1, CAMTA1, DRP2, TRIM16L, TC2N, TRIM2, RNF6, AMFR, OPN3, YPEL1, COL4A4, PTPRB, PRKN, EDEM3, MYT1L, RASSF5, LAMA2, LRRN2, FAM110C, DTNA, RORA, RORB, RIMKLA, RUNDC3B, PTER,
SUDS3, DR1, MCF2L2, DCN, OLR1, STX1B, NCOA2, RAB3C, KCNT2, SRGAP3, ADGRV1, ANK3, MRAP2, PDE4B, LMBRD2, ZNF540, FRS2, LPAR1, CREG2, PLPPR4, RUNX1T1, LIN7C, SERP1, DPP6, RALGPS1,
RP11-574K11.31, C1QTNF6, COL3A1, PIEZO2, PLCL1, MAP2, RP11-435I10.4, DKK3, CYP24A1, CLDN11, SGIP1, THBS4, KIAA0040, ELL2, LRRK2, SEMA4D, SETBP1, STS, SYNGR3, UGT8, TMX4, RIMBP3B, HOOK1, SAMD12, HLCS,
NCAM2, SLC46A3, KLHL3, GLRB, RBM47, FRY, VASH2, SCN1A, GNB5, SENP7, SMARCAD1, ANK1, PPP3CB, GAB1, ST18, GPR137B, TESPA1, TOR1AIP1, MARCHF6, PLEKHA8, IL1R1, FKBP1B, NALCN, LRRTM4, FLT1,
THNSL2, FBXL17, SV2B, SESN3, RP3-403A15.5, NIPAL2, SKIC3, KDELR3, CTSO, PRKCE, G3BP2, EHHADH, CHRM3, GCA, RP11-611O2.3, GPM6B, CERS2, TMEM132B, C1QTNF3-AMACR, PTPRA, ADGRG6, CYCS, BTBD8, INPP5F, MSI2

Study: GSE64615
